# GENES_CORRELATED_WITH_H3C2_DEPENDENCY

Organism: Homo sapiens
Source: MSigDB 2026.2.Hs, computational perturbation signatures

Genes correlated with the sensitivity to CRISPR knockdown of gene H3C2. The procedure to generate this gene set is as follows: we began by generating a CRISPR sensitivity vector using the negative relative cell viability readouts from the DepMap CRISPR screen (release 25Q3, Broad Institute) for gene H3C2. We aligned this dependency data with DepMap global mRNA expression data (CCLE mRNA, release 25Q3), retaining only the 1,106 cell lines present in both datasets. The overlapping samples were randomly partitioned into a Training Set (66%) and a Test Set (34%). Using an information-theoretic association metric, we quantified the association between the CRISPR dependency target and the mRNA expression of every gene in the training set. This process ranked genes based on how closely their expression aligned with the specific gene H3C2 CRISPR dependency. Subsequently, we performed a gene set optimization procedure. Using varying numbers of the top-ranked genes we constructed candidate gene signatures. We then computed the association of their ssGSEA-derived enrichment scores against the CRISPR target, and identified the gene set size that maximized the association score in the training data. This procedure defined the final genetic perturbation-based gene set for gene H3C2. Finally, we validated the gene set against the target in the test set to ensure it exceeded a minimum association threshold (0.20).

Members (250):
ABCA1, ABCA6, ACAP1, ACSL4, ACTB, ADAMTS6, ADGRE5, ADTRP, ANGPTL6, AP3B1, APH1B, APOBEC3C, APOBEC3D, APOBEC3F, APOBEC3G, APOBEC3H, APOL1, APOL2, APOL3, APOL6, APOLD1, ARFGAP3, ARID5A, ARL6IP5, ASB2,
ATP6V0D2, B2M, BAK1, BAX, BBC3, BHLHE40, BST2, BTN2A2, BTN3A1, BTN3A2, BTN3A3, C10orf143, C19orf12, C6orf62, CAPN3, CARD16, CASP1, CCDC194, CCDC71L, CCDC88B, CCL3L3, CCL5, CCPG1, CD58, CD68,
CDKN1A, CDKN2D, CHAC1, CLEC2B, CLEC2D, CMTM3, CSNK2B, CYLD, CYP4V2, CYTH4, DDB2, DDIT4, DEPP1, DHX58, DMXL1, DOCK10, DTX3L, DUSP10, EDEM1, EDEM2, EIF4EBP3, EMP3, EOGT, ERAP1, ERCC1,
ETS1, ETV6, EVI2A, EVI2B, F2R, FAM228B, FANCF, FBXO32, FBXO7, FCMR, FCRLA, FLT3LG, FXYD5, FYB1, GBP1, GBP4, GIMAP2, GNAI2, GPR108, GSDME, GYPC, H3C3, HEXA, HIGD2A, HLA-A,
HLA-B, HLA-DPA1, HLA-E, HLA-F, HMGN4, IFFO1, IFI16, IFI35, IFIH1, IFIT3, IL10RB, IL12RB1, INKA1, INPP1, IRF1, IRF2, KCTD7, KLHDC1, KLHDC7B, KLKB1, LACTB, LGALS1, LIMD2, LPAR6, LPXN,
LRRC8C, LY96, LYL1, LYSMD2, LYST, MAD1L1, MEI1, MMP14, MR1, MVP, MX2, MYO9B, MYPOP, N4BP2L1, NFKBIE, NINJ1, NLRC5, NLRP3, NMI, OAS2, OPTN, ORAI3, OSBPL9, P2RX7, PARP14,
PARP4, PARP9, PFKFB4, PGLS, PHF11, PHYHIP, PIGB, PIK3CD, PIP4K2A, PIP4P2, PKIG, PLA2G4C, PLAAT4, PLEKHO2, PLPP1, PML, POLR1H, POPDC2, PPP1R18, PRNP, PSMB10, PSMB8, PSMB9, PTGIR, PTPN22,
PXK, RAB27A, RAB43, RAB8B, RAC2, RASA3, RBM43, RCBTB2, RFLNB, RHOG, RILPL2, RPL19, RPL28, RPS27L, RTP4, SAMD9, SAMD9L, SERPINB10, SERPINB6, SESN2, SGCA, SH2B3, SH3BGRL3, SH3KBP1, SHFL,
SLC15A4, SLC27A1, SLC43A3, SMIM3, SNX22, SOCS1, SP100, SP110, STAT5A, STK10, STX8, SYF2, TAP1, TAPBP, TDRD7, TEX22, TEX264, TFEB, TICAM2, TMEM106A, TMEM229B, TMEM35B, TMEM60, TMSB4X, TNFRSF14,
TNFSF14, TP53INP2, TPM4, TRANK1, TREX1, TRIM22, TRIM38, TRPV2, TSC22D4, TWF2, UBA7, UBE2L6, VASP, VAT1, WARS1, WIPI1, XAF1, ZC3HAV1, ZCCHC9, ZEB2, ZNF266, ZNF671, ZNF846, ZSCAN4, ZSWIM9
